Organism: Homo sapiens
Source: Harmonizome dataset Tahoe Therapeutics Tahoe 100M Perturbation Atlas
Set type: drug perturbation
Association: gene-drug perturbation associations by differential expression of gene following drug perturbation
Measurement: gene expression by RNA-seq

Increased expression (100):
- LMO7 (LIM domain 7)
- SPTBN1 (spectrin beta, non-erythrocytic 1)
- MYO1E (myosin IE)
- TMC5 (transmembrane channel like 5)
- SMAD3 (SMAD family member 3)
- EZR (ezrin)
- MACC1 (MET transcriptional regulator MACC1)
- CYP3A5 (cytochrome P450 family 3 subfamily A member 5)
- TJP1 (tight junction protein 1)
- AKAP13 (A-kinase anchoring protein 13)
- LCN2 (lipocalin 2)
- EGR1 (early growth response 1)
- MLPH (melanophilin)
- STS (steroid sulfatase)
- PHF3 (PHD finger protein 3)
- JUN (Jun proto-oncogene, AP-1 transcription factor subunit)
- IMMP2L (inner mitochondrial membrane peptidase subunit 2)
- CTNND1 (catenin delta 1)
- SIPA1L2 (signal induced proliferation associated 1 like 2)
- ST14 (ST14 transmembrane serine protease matriptase)
- PLAUR (plasminogen activator, urokinase receptor)
- DIAPH1 (diaphanous related formin 1)
- SEPTIN9 (septin 9)
- TNFRSF21 (TNF receptor superfamily member 21)
- FTH1 (ferritin heavy chain 1)
- CEMIP (cell migration inducing hyaluronidase 1)
- PPP1R15A (protein phosphatase 1 regulatory subunit 15A)
- PITPNC1 (phosphatidylinositol transfer protein cytoplasmic 1)
- FZR1 (fizzy and cell division cycle 20 related 1)
- AREG (amphiregulin)
- SRRM2 (serine/arginine repetitive matrix 2)
- SDC4 (syndecan 4)
- MYH9 (myosin heavy chain 9)
- BAIAP2L1 (BAR/IMD domain containing adaptor protein 2 like 1)
- BCL2L1 (BCL2 like 1)
- ERBIN (erbb2 interacting protein)
- PARP4 (poly(ADP-ribose) polymerase family member 4)
- CTNNA1 (catenin alpha 1)
- AKAP12 (A-kinase anchoring protein 12)
- EIF4G3 (eukaryotic translation initiation factor 4 gamma 3)
- PRRC2C (proline rich coiled-coil 2C)
- MCL1 (MCL1 apoptosis regulator, BCL2 family member)
- DNAJC15 (DnaJ heat shock protein family (Hsp40) member C15)
- SHB (SH2 domain containing adaptor protein B)
- B4GALT5 (beta-1,4-galactosyltransferase 5)
- RPL4 (ribosomal protein L4)
- VMP1 (vacuole membrane protein 1)
- MUC13 (mucin 13, cell surface associated)
- MAP3K5 (mitogen-activated protein kinase kinase kinase 5)
- IGF2BP2 (insulin like growth factor 2 mRNA binding protein 2)
- NCOR2 (nuclear receptor corepressor 2)
- JUP (junction plakoglobin)
- SLK (STE20 like kinase)
- ZC3H13 (zinc finger CCCH-type containing 13)
- RHPN2 (rhophilin Rho GTPase binding protein 2)
- EIF3A (eukaryotic translation initiation factor 3 subunit A)
- CTNNB1 (catenin beta 1)
- DHFR (dihydrofolate reductase)
- RAPGEF2 (Rap guanine nucleotide exchange factor 2)
- RPS6 (ribosomal protein S6)
- YBX3 (Y-box binding protein 3)
- PTPN12 (protein tyrosine phosphatase non-receptor type 12)
- HSP90AB1 (heat shock protein 90 alpha family class B member 1)
- IGFBP3 (insulin like growth factor binding protein 3)
- CLDN4 (claudin 4)
- LIMCH1 (LIM and calponin homology domains 1)
- LRCH1 (leucine rich repeats and calponin homology domain containing 1)
- PFKFB3 (6-phosphofructo-2-kinase/fructose-2,6-biphosphatase 3)
- HIVEP2 (HIVEP zinc finger 2)
- LIMA1 (LIM domain and actin binding 1)
- CYTH1 (cytohesin 1)
- RBM39 (RNA binding motif protein 39)
- FHL2 (four and a half LIM domains 2)
- CMPK1 (cytidine/uridine monophosphate kinase 1)
- KIF13B (kinesin family member 13B)
- FOXO1 (forkhead box O1)
- VCL (vinculin)
- PSEN1 (presenilin 1)
- SET (SET nuclear proto-oncogene)
- SMURF1 (SMAD specific E3 ubiquitin protein ligase 1)
- RPS12 (ribosomal protein S12)
- BACE2 (beta-secretase 2)
- RAB7A (RAB7A, member RAS oncogene family)
- ITPKC (inositol-trisphosphate 3-kinase C)
- STK24 (serine/threonine kinase 24)
- TPM3 (tropomyosin 3)
- MYO6 (myosin VI)
- EHBP1 (EH domain binding protein 1)
- DNTTIP1 (deoxynucleotidyltransferase terminal interacting protein 1)
- ELF3 (E74 like ETS transcription factor 3)
- C6orf132 (chromosome 6 open reading frame 132)
- SLC16A3 (solute carrier family 16 member 3)
- ITGA2 (integrin subunit alpha 2)
- ABHD17C (abhydrolase domain containing 17C, depalmitoylase)
- DUSP10 (dual specificity phosphatase 10)
- EFNB2 (ephrin B2)
- ACTN4 (actinin alpha 4)
- DSPP (dentin sialophosphoprotein)
- FHIT (fragile histidine triad diadenosine triphosphatase)
- KIF5B (kinesin family member 5B)

Decreased expression (100):
HSP90B1 GAPDH MBNL2 HSPA5 EPSTI1 PDIA3 STAT1 GMDS TPT1 TXNIP CHST11 B2M RNF213 PARP14 P4HB RHOBTB3 PERP FNDC3A BTBD9 NDRG1 LYZ GFPT1 UBC SNTB1 AP3B1
ZKSCAN1 CANX P4HA1 TOP2A RUNX1 FNIP1 SCD DIAPH3 LDHA RIGI AGR2 ARHGAP26 DNAJC3 IFIT3 TM9SF2 NT5C3A SP100 H1-0 VDAC1 XAF1 ABLIM1 FNDC3B NPSR1 SREBF2 CD46
APOL6 ATP2C2 SEC24D PTEN COPB2 HCN1 NUCB2 H3-3B RBCK1 PABPC1 MKI67 IRF1 PTMA HLA-E PCK1 TMEM263 UFM1 SMC4 TRIO LMAN1 SPDYA MX1 ANKHD1 MCTP2 DDX60
RAB1A AHI1 ESRP1 PKM SPATS2L ZFP36L1 ZMYND8 HBS1L PDIA6 TFG NAALADL2 PIK3C2A MECOM RABGAP1L SAMD9L COPB1 HMGCS1 CTSD HERPUD1 PPIB WASF2 EPB41 ARHGAP32 SEL1L UBAC2

Gene list: Sulfisoxazole_COLO 205
Sulfisoxazole perturbation in COLO 205 cell line (Tahoe Therapeutics)
